CPD003 MCF7 24H-floxuridine-10.0
Homo sapiens, Enrichr library LINCS L1000 Chem Pert

Set type: genes differentially expressed after treatment with a drug or compound
Resource: https://clue.io/

Up-regulated or higher (41):
- DDB2 (damage specific DNA binding protein 2)
- ANKRA2 (ankyrin repeat family A member 2)
- SERPINE1 (serpin family E member 1)
- KCNK7 (potassium two pore domain channel subfamily K member 7)
- CASKIN2 (CASK interacting protein 2)
- LHX1 (LIM homeobox 1)
- PGGT1B (protein geranylgeranyltransferase type I subunit beta)
- SH3BP5 (SH3 domain binding protein 5)
- KHDRBS3 (KH RNA binding domain containing, signal transduction associated 3)
- PKLR (pyruvate kinase L/R)
- AKT2 (AKT serine/threonine kinase 2)
- PROS1 (protein S)
- ZNF821 (zinc finger protein 821)
- CCDC177 (coiled-coil domain containing 177)
- COLGALT2 (collagen beta(1-O)galactosyltransferase 2)
- ZNF83 (zinc finger protein 83)
- UBQLN2 (ubiquilin 2)
- WSB1 (WD repeat and SOCS box containing 1)
- IL16 (interleukin 16)
- NFIB (nuclear factor I B)
- ABCA1 (ATP binding cassette subfamily A member 1)
- RPL18 (ribosomal protein L18)
- KAT7 (lysine acetyltransferase 7)
- PRY (PTPN13 like Y-linked)
- NR1H2 (nuclear receptor subfamily 1 group H member 2)
- APOE (apolipoprotein E)
- OR2S2 (olfactory receptor family 2 subfamily S member 2)
- ADRA1A (adrenoceptor alpha 1A)
- LIG3 (DNA ligase 3)
- HUS1 (HUS1 checkpoint clamp component)
- INHBE (inhibin subunit beta E)
- HUNK (hormonally up-regulated Neu-associated kinase)
- DGCR6L (DiGeorge syndrome critical region gene 6 like)
- LIMCH1 (LIM and calponin homology domains 1)
- ADH5 (alcohol dehydrogenase 5 (class III), chi polypeptide)
- FOXL1 (forkhead box L1)
- KCNJ12 (potassium inwardly rectifying channel subfamily J member 12)
- PTK2B (protein tyrosine kinase 2 beta)
- CDHR1 (cadherin related family member 1)
- DNMT1 (DNA methyltransferase 1)
- ACSBG1 (acyl-CoA synthetase bubblegum family member 1)

Down-regulated or lower (41):
- NGRN (neugrin, neurite outgrowth associated)
- ECPAS (Ecm29 proteasome adaptor and scaffold)
- DAXX (death domain associated protein)
- BMAL1 (basic helix-loop-helix ARNT like 1)
- BTN3A1 (butyrophilin subfamily 3 member A1)
- ATF4 (activating transcription factor 4)
- CSGALNACT2 (chondroitin sulfate N-acetylgalactosaminyltransferase 2)
- OXCT1 (3-oxoacid CoA-transferase 1)
- DIAPH1 (diaphanous related formin 1)
- ITGB5 (integrin subunit beta 5)
- TFDP1 (transcription factor Dp-1)
- LRP10 (LDL receptor related protein 10)
- DHRS2 (dehydrogenase/reductase 2)
- ATP6V0A1 (ATPase H+ transporting V0 subunit a1)
- EHMT1 (euchromatic histone lysine methyltransferase 1)
- HROB (homologous recombination factor with OB-fold)
- GTF2H5 (general transcription factor IIH subunit 5)
- FLNA (filamin A)
- ADM (adrenomedullin)
- BSPRY (B-box and SPRY domain containing)
- COL11A2 (collagen type XI alpha 2 chain)
- RFX5 (regulatory factor X5)
- ATP6V1D (ATPase H+ transporting V1 subunit D)
- CRELD1 (CRELD disulfide isomerase 1)
- ALOX5 (arachidonate 5-lipoxygenase)
- GPATCH3 (G-patch domain containing 3)
- CCDC33 (coiled-coil domain containing 33)
- CACNB1 (calcium voltage-gated channel auxiliary subunit beta 1)
- RPN1 (ribophorin I)
- ASB1 (ankyrin repeat and SOCS box containing 1)
- EGFR (epidermal growth factor receptor)
- BAD (BCL2 associated agonist of cell death)
- HPCAL4 (hippocalcin like 4)
- EIF1 (eukaryotic translation initiation factor 1)
- APOOL (apolipoprotein O like)
- CEP104 (centrosomal protein 104)
- MYL9 (myosin light chain 9)
- DDX27 (DEAD-box helicase 27)
- HGF (hepatocyte growth factor)
- ANO3 (anoctamin 3)
- CNN3 (calponin 3)
